Organism: Homo sapiens
Source: Enrichr library LINCS L1000 Chem Pert
Set type: genes differentially expressed after treatment with a drug or compound
Resource: https://clue.io/

Up-regulated or higher (169):
NPM1, OGFRL1, IQSEC3, ARHGAP28, PID1, KNG1, ITPKA, KRIT1, TBX2, CNDP2, LONP2, DLD, ATF1, TBC1D1, HTR5A, UBAP2L, NPTN, TM6SF1, CAD, AKAP13, KCTD12, NUDT18, ID4, IMPDH1, KRT5,
RGS9, CACYBP, CXCR5, GABPB1, BNIP3, ETF1, BCKDHB, RASGRP2, NBR1, ITGA4, DRP2, PLPBP, PLPP1, INPP5B, TBC1D9B, KRAS, DUSP6, IGF2R, HNRNPH3, HSPG2, KRT31, PREPL, PRDM4, MEIS3P1, LOXL2,
IL22RA1, LGI2, PPP6R1, THAP9, TAPBPL, SYNRG, CACNA1H, ZNF329, TIMM44, DYNC1LI2, IPPK, PHC1, TM4SF1, MEAK7, TMPRSS3, MAGOHB, ADCY9, LGR4, TAOK2, EHD2, IFI44L, CACNA1G, PTMA, KLK13, IGKC,
NR4A2, IFNA14, ACD, KIF15, RTN3, PSG1, TIMP3, NPR2, POLR2B, DLEC1, DDX31, NOVA2, LMX1B, BICD2, BCL6, PGGT1B, UBR7, NRG1, HUS1, PPP1CA, CHD1L, RETSAT, NR0B1, MAGI2, RANBP9,
NOX4, CDH3, OGT, PLXNB2, LPAR2, NCR3, TAX1BP1, KDELR2, PATJ, PLA2G2E, INF2, NFIB, KIF22, TNFAIP8, SHTN1, HUNK, ITFG2, KCNN3, BMAL1, PPFIBP1, TFCP2, TMPRSS11D, NEMP1, CALU, DUT,
CTSZ, COPS7B, ITGA2B, ULK2, DIMT1, TCF3, PROM1, MTMR7, IGFALS, ITPR1, MTMR1, ZKSCAN5, NRXN3, LHCGR, MAP3K7, ZNF646, KCNK5, PPIA, IL17RC, PRNP, KLHL27, ATXN10, CD163, APOOL, TBX10,
PARD3, PRR16, MACO1, OR10J1, CRELD2, NCAPD2, KCNF1, IL16, NR0B2, PGAM1, QKI, ATP8B2, TMEM161A, OR7A5, TCP10L3, MPP3, NRXN2, CTRB2, COCH

Down-regulated or lower (104):
AAK1, ABHD5, ACSBG1, AGK, AMPD3, AMZ2, APBB2, APEH, APOC4, AQP1, ARPP19, ART3, ARTN, ASIC2, ATP2C1, ATP6V0A2, B3GALT1, BABAM2, BAHD1, BIN1, BLK, BNC2, BRCA2, BRF1, BTC,
C14orf93, C6orf62, C9, CACNA1I, CALM1, CAPRIN1, CASKIN2, CASP6, CCDC33, CCL5, CCR3, CD47, CD81, CDK13, CEP83, CHKA, CIB2, CLDN7, CLN3, COBLL1, COL8A1, CPNE6, CRY2, CYTL1, DAXX,
DENR, DHRS2, DHRS9, DIAPH1, DNAH17, DNAJC4, DNTTIP2, EHD1, EHMT1, EIF4B, ELAVL4, EP300, ERG, ESRP2, EVA1B, EXOC3, FAM163A, FLOT1, FRMD4B, FUBP1, GABRA4, GAD1, GDI2, GNPDA1, GPATCH8,
GPRC5B, GRB10, H3C11, HEG1, HHEX, LINC01565, MELK, NUP93, OXSM, PACSIN3, PLSCR1, PRB1, PSMC6, PUM2, PVRIG, QTMAN, RAB27A, RAB3A, SPX, STEAP1B, STX1A, TMEM259, TNFRSF4, TSPAN4, USP14,
ZNF821, ZNF83, ZNF862, ZNF91

Gene list: CPC019 A549 24H-BRD-K88278225-10.0
